Gene list: Abiraterone acetate_HOP62
Species: Homo sapiens
Database: Harmonizome dataset Tahoe Therapeutics Tahoe 100M Perturbation Atlas
Description: Abiraterone acetate perturbation in HOP62 cell line (Tahoe Therapeutics)
Set type: drug perturbation
Association: gene-drug perturbation associations by differential expression of gene following drug perturbation
Measurement: gene expression by RNA-seq

Increased expression (100):
TRIO, SIPA1L3, KCNMA1, MT2A, DTNA, NAV2, LOC112694756, ANKRD11, NDRG1, RPLP1, RPL35A, RPS6, TMSB10, RPS19, FTH1, RASA3, SDK1, RPL23, RPL34, PLEC, RPL12, RPL37A, TNS1, GRB10, PRELID2,
CAMTA1, SMTN, RASSF8, HJURP, RPL9, PPARD, MAP4K4, COL6A2, AFF3, DOT1L, RPS12, JARID2, ARHGAP22, IRS2, WDR45B, RPS8, SLCO4A1, UBE2O, HSPA8, RRM2, FGFR1, MYO1B, RACK1, UBA6, YBX1,
SPOCK1, FLNA, HELZ, HLA-C, DIAPH2, UGCG, LGALS1, HIVEP2, SEPTIN9, MIS18BP1, RPL36, GBE1, WAC, RPS17, RPS20, SLC2A3, EFNA5, ITPR3, RPL30, BACE2, MIDEAS, RPS27, ZMIZ1, KHDRBS3, AMPD3,
RPL3, RPS3, RPS4X, RPL11, VEGFA, SRRM2, RPL27, NUP58, RUNX1, DIAPH3, EEF2, FOSL1, LRRFIP1, FAM13A, ANGPTL4, SHB, FMNL2, UBA2, ESYT2, CHD1L, FLNB, G0S2, RPL7, GPATCH2L, ZNRF1

Decreased expression (100):
GAPDH, FN1, CD44, ASPH, EXT1, PLOD2, RAI14, DST, GLIS3, HMGA2, CANX, HSP90B1, HSPA5, SPARC, TENM2, ENO1, CCND1, TNNC1, SERPINE1, CALU, EGR1, P4HA1, ITGA2, ANKRD28, IL1B,
PGK1, PDE10A, PABPC1, TXNIP, AHNAK, YWHAZ, THBS1, LOX, SYAP1, DCBLD2, TIMP1, BCAT1, NUCKS1, ZBTB20, CDCP1, VCL, COL1A1, P4HA2, INHBA, CXCL8, BPTF, PLEKHA5, IGF2, PHLDA1, ITGA3,
GLG1, TPM4, BICD1, HSP90AB1, PDIA3, ELL2, RIN2, ZBTB38, CALR, NAMPT, MYL12A, SCD, LDHA, VMP1, PKM, NF1, PTPN14, PTMA, KPNA4, MACF1, CLIC4, PTPRG, VPS13B, PDE4D, ETV6,
ASH1L, ERRFI1, ALDH1A3, MBD5, PTGS2, ZMYND8, USP34, PTPRK, TNS3, CDH13, SIPA1L1, ATP2B1, NR3C1, P4HB, MAP1B, TGFBI, SFTPA2, OSMR, PCBP3, MBNL1, TXNRD1, SLIT2, TTC3, MKLN1, KLF12
